Gene set: psoriasis DOID-8893 human GSE13355 sample 837
Species: Homo sapiens
Database: Enrichr library Disease Perturbations from GEO
Study: GSE13355
Set type: genes differentially expressed in disease samples or models against controls
Resource: http://www.ncbi.nlm.nih.gov/geo/

Up-regulated or higher (291):
AADAC, AADACL2, ACTA1, ACTC1, ADH1B, AEN, AKR1B10, ALAS2, ALDOC, AMPH, ANKRD2, ANXA9, AOAH, AOC3, APOBEC3B, ATP1A2, ATP2B1-AS1, AZU1, BAMBI, BBC3, BBOX1, BPY2, C12orf60, C19orf33, C1QB,
C7, CA2, CAPN3, CCL19, CD2, CD52, CD8A, CDSN, CEMP1, CES1, CGN, CLEC2B, CNFN, CNN1, COL11A1, COL17A1, COMP, COXFA4L3, CPA4, CRIPT, CRNN, CSN1S1, CTSV, CWH43, CXCL10,
CXCL9, CXCR2, CYP4F2, CYSRT1, DAPL1, DDX43, DEFB103B, DEFB4A, DEPDC7, DHRS1, DLST, DLX5, DUSP15, EGFL6, EGR3, EIF1AY, ELFN1, ELOVL7, EMB, EPB42, ERAP2, ERMAP, ERMP1, ERP27, F5,
FABP4, FAM110C, FAM89A, FBP1, FCGR3B, FLNC, GAA, GBP3, GHR, GIT1, GMFG, GPR15LG, GRB14, GZMA, H4C3, HAL, HAUS3, HBA1, HBB, HBD, HBG2, HBM, HCAR3, HLA-DPB1, HLA-DRB4,
HMX1, HORMAD1, HOXB7, HOXD8, HPR, IFI27, IGF2-AS, IGFALS, IGHG2, IGK, IGKC, IGKV1OR2-108, IGLL3P, IGLON5, IGSF6, IL18, IL36G, IL36RN, INAVA, IRAG1, JCHAIN, KCTD21, KDM5D, KLK7, KLK8,
KRT10-AS1, KRT25, KRT27, KRT74, KRT78, KRTAP17-1, KRTAP19-1, KRTAP4-4, KRTAP4-5, KRTAP9-3, KRTCAP3, LAG3, LCE3D, LEP, LGALS2, LGR5, LINC00958, LINC01533, LINGO1, LOC100129463, LOC100132874, LOC100288781, LOC100506014, LOC100506100, LOC100508591,
LOC100510640, LOC100996579, LOC143188, LOC151174, LOC286191, LOC286437, LOC440982, LPL, LY6K, LYZ, MAP3K7CL, MATCAP2, MCOLN1, MINPP1, MMP3, MMP7, MNDA, MOB2, MTURN, MYBPC1, MYBPC3, MYH11, MYOM2, NBAT1, NCF2,
NEBL, NELL2, NME7, NMU, NPR3, NPTX2, OCA2, PAIP2B, PCDHA10, PCDHB16, PCP4, PEG10, PF4, PI3, PIP5KL1, PLAAT1, PLIN4, PLN, PMEL, PMP2, PPBP, PRELID3B, PRMT6, PROM1, PRR4,
PRSS3, PSAPL1, PWWP2B, RARRES1, RASAL3, RASSF3, RASSF9, RBM38, RBP7, RERGL, RGS18, RNASE7, ROM1, RPS26, RRM2B, RTN1, RUNDC3B, S100A7, S100A8, S100A9, S100B, SAA2, SCARNA17, SCARNA2, SCGB1D2,
SCGB3A1, SCNN1B, SELE, SELL, SETD1A, SH3YL1, SLC14A1, SLC1A6, SLC27A2, SLC27A6, SLC37A2, SLC44A5, SLC46A2, SLC6A14, SLCO4A1-AS1, SLIT2, SLURP1, SNX10, SORD, SOX8, SPINK7, SPRED3, SPRR2B, SPRR2G, SPRR3,
SRL, SSC4D, STIMATE, STMN2, SUSD5, SYNM, TCF15, TENM2, TGM5, TIMP4, TM7SF3, TMEM116, TMEM150A, TMEM238, TMEM45B, TMEM86A, TNMD, TPRG1, TRIM17, TRIM58, TSPAN10, TSPAN8, TUBB1, UGT2A2, UPK1A,
USP9Y, WDR53, WFDC12, WFDC21P, XKR4, XKRX, YBEY, YOD1, ZFAND2A, ZG16B, ZIC1, ZNF354A, ZNF574, ZNF671, ZNF683, ZSCAN31

Down-regulated or lower (309):
ANKRD33B, RNF112, GNG12, GLIS2, ZNF514, SARS2, ZNF580, YWHAE, CPXM1, NAIP, DAZ3, ACP2, MFAP2, CPSF7, MT1X, TSKU, SDAD1, SMG1P3, TDRD12, PKM, TP53, POMZP3, LOC729162, LOXL1, ZBED3,
OSTF1, RNF19B, HOXA5, TRMT13, AMFR, OGN, CDH10, SYPL2, ADA, LOC100507397, TPSAB1, COL6A6, CRISP3, LOC100506395, NABP2, LOC100287497, FABP7, LOC100272216, IGHV3-48, LTF, IL2RB, LINC00960, HSD3B1, LYSMD1, TPSB2,
C1QTNF2, EIF3C, SLC28A3, THUMPD3-AS1, PCDHGA6, CALU, KDELR3, TTTY10, SUMF2, RASGRP1, SLC16A6, VMP1, ENDOU, SDK1, NANOS1, IGLV1-36, GNAL, PRG4, CYP4F22, RNF24, PRPF39, ARPC4, ENPP2, SSBP3, PEG3,
WEE1, HINT3, ZNF43, CORO2B, HOXC10, LARP1, CENPB, ZYX, NT5E, WDR93, PPP3R1, FBLN7, MIR100HG, C14orf132, IGF1, THAP9-AS1, SERHL2, FOXF1, HOMER2, KRT79, AS3MT, WFDC3, HERC5, NRSN2, MAN1B1-DT,
CCL18, LOC728613, VCAN, RFLNB, SF3A2, PCNX3, KLHL13, PDGFRL, LOC100288675, BORCS7, FKBP9, NUTF2, KANSL1, PCOTH, AGT, STAG3L2, LOC100294341, DKK1, PKN1, WNT16, WASHC4, AGR3, TMEM254-AS1, PKIB, LOC643923,
ZBED2, TRIM13, LINC00339, FADS1, ZNF818P, FNDC1, PI16, TLE5, HAS2, IRF2, MLLT11, GSDME, CENPT, WNT2, SPTBN2, INMT, CYB5R3, PCSK1N, NFIA, FZD10, MICU3, UBE2E2, PNPLA3, P3H3, ELOVL3,
NLRP2, PGBD5, HLA-DQB1, HLA-DQB2, LOC285835, PCAT6, PIP, RPL38, CIDEA, SFXN3, SERPING1, LOC100510649, TMEM185AP1, GUSBP1, MRTO4, BRI3BP, KNSTRN, SLC29A1, NDFIP1, GSTT1, SERHL, STT3A, C1QTNF4, GUCY1A2, VEGFB,
TUBB4A, RCN3, LRRC17, XIST, SCGB2A1, CILP2, LOC100510692, THRSP, MID1IP1, GAP43, CD74, IGDCC4, CMPK2, WIF1, GHDC, PDGFC, NPTN-IT1, IGFBP4, BSG, CCN5, GALNT4, ALOX15B, AQP5, ZNF669, TET1,
CALR, HLA-DRB5, CPZ, NUCB1, MUC7, GATC, LOC100507263, NUDT2, COXFA4L2, MX1, TMEM200B, RPS4Y1, STAC, ACKR4, TGFBR3, OR7D2, KRT83, TMPRSS11E, CCL21, CD34, UAP1, HAO2, METTL18, EME1, LOC100505497,
ARHGDIA, HSPB6, LRRC37A2, CYP1B1, TCEAL7, LOC100286925, PALM, TPM4, IFI6, DDX6, KRTAP4-9, KLHDC3, PROCR, CYP4F8, GCSAML, EIF5A, NMRAL2P, SERTM1, EP300, SND1-IT1, FAP, SUCNR1, TSACC, CARM1, TBC1D19,
SPESP1, C1orf174, LOC100510546, SETP4, AGPAT1, ARSG, GFPT2, IGFBP5, RYR1, CHCHD10, C12orf75, F10, STRN3, TMEM185A, RENBP, SF3B4, THOC6, RPTN, SPATA20, XPNPEP2, GDF10, DBN1, FICD, PRRX1, GRINA,
ID2B, KLK6, ANKRD54, CARD18, FKBP1A, GPRASP1, SP8, CRABP2, ZBTB16, HRCT1, PSG7, PPIB, CSNK2B, CFL1, CDA, LOC100510495, LINC02899, CTNNB1, CYP1A1, CCL8, LENG8, ELN, GADD45G, GLRB, TMEM100,
FAR2, TPST1, ALYREF, ADGRD1, CUX2, LY6E, GREM1, TCEAL2, ANGPTL2
